Furosemide_A-427
Homo sapiens, Harmonizome dataset Tahoe Therapeutics Tahoe 100M Perturbation Atlas

Furosemide perturbation in A-427 cell line (Tahoe Therapeutics)

Set type: drug perturbation
Association: gene-drug perturbation associations by differential expression of gene following drug perturbation
Measurement: gene expression by RNA-seq

Increased expression (100):
SEMA3A, CCN2, TMEM41B, DCBLD2, SMC4, CRIM1, MKI67, MMP12, HSP90AA1, HMGA2, SEMA3C, HSP90B1, CUBN, DST, ANXA1, ATP11A, NLGN1, TPM3, CENPF, JMJD1C, TOP2A, KPNB1, NAP1L1, NHSL1, PCDH7,
SPATS2, PITPNC1, ASPH, RRM2, EHBP1, ERO1A, MARCHF4, ERRFI1, ANKS1B, AKAP12, AHNAK, ACTG1, EDARADD, HSPA8, ITGA2, BIRC3, CALR, MYL12A, VMP1, SQSTM1, KDM2A, EIF4G2, AGAP1, NIPBL, HLA-A,
YAP1, ADIPOR2, CENPE, MAP1B, HERC4, TPR, PACS1, TAS2R14, USP34, TFPI, ANKRD36, WWOX, MED12L, SERPINB2, CDC42BPA, IPO7, ASXL1, CCDC88A, KLF6, RERE, PDIA3, SRRM2, DLGAP1, CANX, ANKRD12,
MTAP, NR5A2, DOCK1, MSRB3, ETV6, CHD4, TBL1X, KCNQ5, GJA1, HSP90AB1, NCAPD2, ARL6IP1, DPYD, ASPM, BABAM2, PDE4D, RTN4, JUN, MACF1, MIB1, SERPINA2, NDC80, SYNE2, PCM1, CUX1

Decreased expression (100):
- GAPDH (glyceraldehyde-3-phosphate dehydrogenase)
- TMSB10 (thymosin beta 10)
- FTL (ferritin light chain)
- RPL23 (ribosomal protein L23)
- TPI1 (triosephosphate isomerase 1)
- PFN1 (profilin 1)
- RPS19 (ribosomal protein S19)
- TENM3 (teneurin transmembrane protein 3)
- MDM2 (MDM2 proto-oncogene)
- CNRIP1 (cannabinoid receptor interacting protein 1)
- RPLP2 (ribosomal protein lateral stalk subunit P2)
- RPL35A (ribosomal protein L35a)
- RPS21 (ribosomal protein S21)
- RPS23 (ribosomal protein S23)
- RPLP0 (ribosomal protein lateral stalk subunit P0)
- RPL11 (ribosomal protein L11)
- RPL12 (ribosomal protein L12)
- SLC38A2 (solute carrier family 38 member 2)
- RPL19 (ribosomal protein L19)
- RPS6 (ribosomal protein S6)
- PCBP2 (poly(rC) binding protein 2)
- AREG (amphiregulin)
- RPL8 (ribosomal protein L8)
- CCT4 (chaperonin containing TCP1 subunit 4)
- LDHA (lactate dehydrogenase A)
- EEF1G (eukaryotic translation elongation factor 1 gamma)
- HMGA1 (high mobility group AT-hook 1)
- RPS24 (ribosomal protein S24)
- PUM2 (pumilio RNA binding family member 2)
- EIF1 (eukaryotic translation initiation factor 1)
- DKK1 (dickkopf Wnt signaling pathway inhibitor 1)
- CELF2 (CUGBP Elav-like family member 2)
- CXADR (CXADR cell adhesion molecule)
- RPLP1 (ribosomal protein lateral stalk subunit P1)
- MGAT4C (MGAT4 family member C)
- MTHFD2 (methylenetetrahydrofolate dehydrogenase (NADP+ dependent) 2, methenyltetrahydrofolate cyclohydrolase)
- VCL (vinculin)
- RPS14 (ribosomal protein S14)
- RPS16 (ribosomal protein S16)
- RPS8 (ribosomal protein S8)
- CARD16 (caspase recruitment domain family member 16)
- RPL26 (ribosomal protein L26)
- KLHL24 (kelch like family member 24)
- RPS13 (ribosomal protein S13)
- RPS15 (ribosomal protein S15)
- MYL12B (myosin light chain 12B)
- EEF2 (eukaryotic translation elongation factor 2)
- RPS20 (ribosomal protein S20)
- PHLDA1 (pleckstrin homology like domain family A member 1)
- RPL32 (ribosomal protein L32)
- RPS5 (ribosomal protein S5)
- LRPPRC (leucine rich pentatricopeptide repeat containing)
- PTMA (prothymosin alpha)
- ATP5F1B (ATP synthase F1 subunit beta)
- FNDC3B (fibronectin type III domain containing 3B)
- POTEF (POTE ankyrin domain family member F)
- UAP1 (UDP-N-acetylglucosamine pyrophosphorylase 1)
- RPL27 (ribosomal protein L27)
- RPS4X (ribosomal protein S4 X-linked)
- CPOX (coproporphyrinogen oxidase)
- RPL27A (ribosomal protein L27a)
- GARS1 (glycyl-tRNA synthetase 1)
- CRISPLD1 (cysteine rich secretory protein LCCL domain containing 1)
- PABPC1 (poly(A) binding protein cytoplasmic 1)
- YBX1 (Y-box binding protein 1)
- CAMTA1 (calmodulin binding transcription activator 1)
- LDHB (lactate dehydrogenase B)
- BRWD1 (bromodomain and WD repeat domain containing 1)
- UQCRQ (ubiquinol-cytochrome c reductase complex III subunit VII)
- ATP5F1E (ATP synthase F1 subunit epsilon)
- TUBA1B (tubulin alpha 1b)
- RPS29 (ribosomal protein S29)
- PNN (pinin, desmosome associated protein)
- ARHGAP12 (Rho GTPase activating protein 12)
- RPL34 (ribosomal protein L34)
- RPS11 (ribosomal protein S11)
- VTI1A (vesicle transport through interaction with t-SNAREs 1A)
- YBX3 (Y-box binding protein 3)
- RPL36 (ribosomal protein L36)
- HNRNPH1 (heterogeneous nuclear ribonucleoprotein H1)
- EIF4A1 (eukaryotic translation initiation factor 4A1)
- RPL7 (ribosomal protein L7)
- RPS3 (ribosomal protein S3)
- WDR43 (WD repeat domain 43)
- SETD5 (SET domain containing 5)
- ROBO2 (roundabout guidance receptor 2)
- S100A10 (S100 calcium binding protein A10)
- CFDP1 (chromatin remodeling protein CFDP1)
- VAT1 (vesicle amine transport 1)
- COX7B (cytochrome c oxidase subunit 7B)
- RPL17-C18orf32 (RPL17-C18orf32 readthrough)
- RPS27 (ribosomal protein S27)
- RPL18 (ribosomal protein L18)
- AXIN2 (axin 2)
- RPL15 (ribosomal protein L15)
- S100A9 (S100 calcium binding protein A9)
- TOMM20 (translocase of outer mitochondrial membrane 20)
- NDUFV2 (NADH:ubiquinone oxidoreductase core subunit V2)
- CLDND1 (claudin domain containing 1)
- CCT6A (chaperonin containing TCP1 subunit 6A)
